# CRCGN017_MCF10A.TP53.M_24H:J23

Organism: Homo sapiens
Source: Harmonizome dataset Carcinogenome Chemical Perturbation Carcinogenicity Signatures
Set type: small molecule perturbation
Association: gene-small molecule perturbation associations by differential expression of gene following small molecule perturbation
Measurement: gene expression by L1000 assay

pregnenolone 34.72 um perturbation at 24 h in MCF10A.TP53.M (Carcinogenome)

Increased expression (7):
RRS1, SLC25A13, HERC6, SNAP25, GNA15, INPP4B, MELK

Decreased expression (7):
MSMO1 HAT1 CIAPIN1 SOAT2 GSTM3 CBR1 ANKRD10
